Acyclovir-330 mg/kg in Saline-Rat-Spleen-1d
Rattus norvegicus, Enrichr library DrugMatrix

Set type: genes differentially expressed in rat or human cells and tissues after a compound
Resource: https://ntp.niehs.nih.gov/drugmatrix/

Up-regulated or higher (317):
Acp5, Acta2, Adgre5, Akr1a1, Anapc11, Anapc5, Apoe, Arap1, Arhgap45, Arhgdib, Atp13a1, Atp5f1c, Atp5f1d, Atp5mc2, Atp5mc3, Atp6v1c1, Bcas2, Bcr, Bloc1s2, Bms1, Brd2, Bri3, Bsg, Btf3, Btg2,
C17h6orf62-ps1, C1qa, C1qb, C1qc, Cabin1, Capg, Cc2d1b, Ccdc47, Cd37, Cd44, Cd53, Cd63, Cdc42, Cdipt, Cfl1, Chd3, Clic2, Clic5, Clu, Cmtm7, Cnn2, Cnp, Cnpy3, Coa5, Col6a1,
Copa, Copb2, Cops9, Copz1, Coro1b, Cotl1, Cox7a2l, Crtc2, Csrp1, Ctdsp1, Ctss, Ctsz, Cuta, Cxcl10, Cxcl12, Cyb561a3, Cybc1, Dazap1, Degs1, Dek, Dennd4b, Dhrs1, Dnase1l3, Dock8, Dpp7,
Eef1g, Eef2, Eif3g, Eln, Ep300, Ercc3, Erp29, Etnk1, Ets1, Eva1b, Fbln5, Fbxl5, Fbxw11, Fcgr3a, Fcmr, Fermt3, Fgl2, Flna, Fmnl1, Fuca1, Furin, G0s2, Gda, Gga3, Git2,
Glmp, Gpnmb, Gpsm3, Gsta2, Gstt3, Hck, Hipk1, Hmox1, Hnrnpa1, Hspa5, Hspa8, Iah1, Ibsp, Idh3g, Ier2, Ifrd2, Il16, Il2rg, Irf1, Irf5, Isyna1, Itgb2, Itm2c, Jak3, Kcna2,
Kdelr1, Khk, Pnp, Kmt2b, Lamp1, Lck, Ldha, Lgals3bp, LOC100910973, LOC120101643, LOC366772, LOC641523, LOC685020, LOC685548, Loxl1, Lrba, Lrg1, Lrp1, Lsp1, Ltbp4, Ly86, Map2k5, Marcksl1, Mast3, Mbd3,
Mdh2, Med15, Mesd, Mfge8, Mob1a, Mrfap1, Mrpl17, Myadm, Myh9, Myo1g, Nap1l4, Ncln, Ndufb10, Ndufs7, Nedd4, Nherf1, Nit1, Nkg7, Nop53, Npc2, Npm1, Nr1h3, Nsa2, Numa1, Osbpl9,
Ostf1, Oxa1l, Pbx2, Pgap6, Pgls, Pias1, Pik3cd, Pitpnm1, Pklr, Pkn1, Plac8, Plcg1, Plcg2, Plec, Pnrc1, Pnrc2, Pold4, Polr2c, Ppan, Ppdpf, Ppp1ca, Ppp1cc, Ppp1r12c, Ppp1r18, Prdx1,
Prelid1, Prex1, Prf1, Prkd2, Prpf6, Psma2, Psma6, Psmb10, Psmb3, Psmb7, Psmb9, Psmc2, Psmc4, Psmd4, Psme4, Ptp4a3, Pttg1ip, Puf60, Pycard, Rab11b, Rack1, Rad23b, Rarres2, Rasa3, Rassf5,
Rbm39, Rela, Rfc1, RGD1561181, Rgr, Rhog, Rnaset2, Rpl10, Rpl10a, Rpl12, Rpl23, Rpl29, Rpl32, Rpl39, Rps10, Rps11, Rps15, Rps19, Rps20, Rps6, Rraga, RT1-DMa, Rtl8a, S100a9, Sae1,
Samm50, Sdf2l1, Sdhb, Selenop, Selenow, Septin1, Septin4, Septin9, Serping1, Sert1, Shisa5, Slc25a3, Slc25a36, Slc35b2, Slc45a3, Slc48a1, Slpi, Smad5, Smco4, Smpd1, Snn, Snw1, Snx3, Snx5, Sp110,
Sparc, Spcs3, Sptbn1, Srm, Srp68, Srsf5, Stk10, Strn4, Sub1, Syk, Tagln, Taldo1, Tbc1d2b, Tle5, Tln1, Tmcc2, Tmem176a, Tnip1, Tns1, Trim28, Trrap, Tsc22d1, Tuba1b, Tubb5, Txnip,
Tyrobp, Ube2z, Ubqln1, Ubqln4, Ucp2, Unc45a, Usp3, Vcam1, Vim, Vsir, Wbp2, Wipf1, Ypel3, Zeb1, Zfp36l1, Zfp410, Zmiz2

Down-regulated or lower (283):
Hif1a, Reck, Ankrd10, Hmbs, Anp32e, Rnasek, Serbp1, Tspan3, Gmfg, Chst10, Rpl6, Smap2, Dnajc9, Gpcpd1, Ppp1r9b, Atp6v0b, Tmod1, Zc3h15-ps3, Bzw2, Vps72, Ca2, Haus4, Hmgn1, Banf1, Rbbp7,
Slc7a12, Rbis, Rpl13a, Ptpn7, Man1a1, Fmnl2, Mag, Tcp1, Lsm5, Hdip1, Msl1, Sod1, Lage3, Ghdc, Rnase4, Alas2, Racgap1, Psmd2, Actr10, Ppp1cb, Nufip1, Nptxr, Pabir1, Tacr1, Nup210,
Scn4a, Prc1, Nop10, Ubl3, Trappc13, Tpt1, Memo1, Lyz2, Hrg, Ran, Hspe1, Ypel4, Prr13, Asic3, Tardbp, Uqcrh, Syvn1, Urod, Tcp11l2, Pcbp1, Gch1, Cdk11bl1, Fam193b, Glrx3, Zfand6,
Jagn1, Incenp, Fam98c, Sars1, Dusp7, Tagln2, Fth1, Rpsa, Shmt2, Auh, Gypc, Cxxc5, Clcn1, Stap1, Rpl35a, Ctla2a, Atp5f1a, Usp18, Cltc, Dhx38, Rps5, Cycs, Bnip3l, Mybl2, Usp33,
Vegfa, Kifc1, Itpa, Casp2, Pts, Dync1i2, Mki67, Hmga2, Phb2, Mgat3, Fbxo7, Abhd8, HIAT1, Gins1, Arf4, Rnf10, Cops2, Sfpq, Ptcd3, Mthfd2, Pacc1, Pcsk7, Cnot10, Vdac3, Katnbl1,
Mphosph8, Mmp14, Dhrs11, Tsc22d4, Papss1, Ceacam9, Vdac2, Cxcl11, Ccl6, Glod5, Rapsn, Ddx42, Tada1, Capn15, Rab5if, Trnt1, Maf, Jchain, Rps8, Emb, Tceal8, Aurkc, LOC690109, Cdca4, Nup107,
Spon2, B3GNT1, Ncapd2, Rfx1, RGD1564906, Trim27, Cic, Nup93, Ikzf5, Nxt1, Pld2, Atp5mc1, Dyrk2, Abi1, Rmi1, Serpini2, Ankmy2, Slc40a1, Marchf6, Mier1, Mmp2, C1h9orf40, Slc30a9, Dnaja2, Nipsnap3a,
Adora3, Hnrnpm, C1qbp, Fundc1, Ptpn11, Hypk, Vamp4, Son, Rrp7a, Rbm3, Chmp5, Cks2, Hmgb1, Rita1, Prps1, Alad, Chchd3, Ece1, Churc1, Zfc3h1, Fech, Abcb6, Erap1, Krcc1, Prpsap2,
Timm10, Hk1, Lypla2, Atp6ap2, Zfp638, Kmt2c, Uba2, Cdc42ep3, Minpp1, Trim5, Rbbp6, Orc6, Ankrd13c, RGD1563521, Stk38, Ciao2b, Acaa2, Stradb, Mta2, Nme2, Fam174a, Ccna2, Lyl1, Ptpn18, Pon2,
Mrps11, Adsl, LOC120102456, Arl8b, Cpeb4, Popdc2, Ptpn6, Ube2j2, Selenof, Sfr1, Snrnp27, Park7, Uhrf2, Ahcy, Tubb4b, Brk1, RT1-Da, Rps17, Ndufa5, Cdk1, Rps7-ps20, Mrps5, Psma4, Vps51, Cd74,
Cdc50a, Ybx3, Impact, Ywhae, Mxd4, Smox, Sorbs1, Pecr, Eef1b2, Mtpn, Akap4, Rnpc3, Clta, Tfrc, Nfe2, Baat, Stmn1, Glul, Mrps33, Chd4, Mgp, Anxa1, Mknk1, Psmb4, Atg12,
Xpo7, Vdr, Tcf7, Cdkn2c, Snrpel1, Rsad2, Tmem256, Hnrnpk
